# AD-39-JN68_0.1uM

Organism: Homo sapiens
Source: Harmonizome dataset NIBR DRUG-seq U2OS MoA Box Gene Expression Profiles
Set type: drug perturbation
Association: gene-drug perturbation associations by differential expression of gene following drug perturbation
Measurement: gene expression by RNA-seq

Dose=0.1uM, PI3K. A inhibitor 4, PI3 kinase p85 regulatory subunit gamma inhibitor targeting PIK3CG (Novartis, 118470069)

Increased expression (2):
- RBP1 (retinol binding protein 1)
- IL33R (interleukin 33 receptor)

Link: https://pubchem.ncbi.nlm.nih.gov/compound/118470069
